Organism: Homo sapiens
Source: Harmonizome dataset LINCS L1000 CMAP Chemical Perturbation Consensus Signatures
Set type: small molecule perturbation
Association: gene-small molecule associations by differential expression of gene following small molecule perturbation
Measurement: gene expression by L1000 assay

Increased expression (378):
H2BC12, PPP1R11, ZSCAN9, EPS15L1, DGKI, FMOD, TAS2R1, ZCCHC4, TPSAB1, PPBPP2, TAF1A, SLC26A3, NOVA1, MS4A2, CADPS, BEAN1, CTAGE1, CPA3, RHOA, RGS20, GMEB1, SH3GL2, KCNA1, ITGA9, ZNF117,
GPX5, TLK2, TUBB6, MAP3K9, TTC9, GRIA2, VPS50, BEGAIN, BYSL, CYP2A6, WNT2B, FOXE1, LAMC2, TPMT, COL17A1, TUBGCP4, ZNF510, CBFA2T3, ZNF35, GPM6A, PQBP1, MIR9-1HG, CCNJL, FGF9, FZD1,
MAML3, TAS2R16, SPATA2, ZNF135, CSF2, TNN, RAVER2, IMPG1, ZNF157, ANKRD34C, MCF2L2, OR6A2, ZKSCAN7, GJA4, PI4K2A, SPINK5, ZG16, MSANTD2, DENND1A, FCRL2, GAN, NMBR, NFASC, ZNF430, PPARD,
TCN1, MANF, PAPPA2, KRTAP2-4, GCK, GPRC5D, ZNF274, ENTPD3, IFNA16, KIAA1549L, PROZ, PLCXD1, SIPA1L1, MTMR7, METTL2B, PIP5K1B, BEND5, ZNF250, ZNF432, H2BC13, RPL38, ADAM23, CRB1, MROH9, BAIAP2L2,
OR2F2, HDAC4, PVT1, SETBP1, APLNR, NEUROD1, SLC25A6, GABRG3, TIMM17B, ZFP30, MATN2, PLEKHA2, ZNF174, CD84, PPP1R12B, CCDC51, ADAM7, PHB2, LPAR4, SPATA7, FCGR1A, RAB7A, GRIA4, CNTN6, ZNF287,
RRP8, LRIG2, RAB40A, SLC67A2, MED27, HLA-G, ZNF227, NPVF, SSTR2, AMPD1, MYH11, ABCC3, CAPN9, UBA52, MGAT4C, B3GALT1, DSCR4, ZNF695, HOMER2, HGFAC, ITPKA, PARK7, RRP12, CDC45, ZNF224,
ZNF593, DLX5, GTPBP10, SERPINB8, CST4, TMPRSS11E, ZNF410, TSHB, AIPL1, CEBPB, TEFM, GFAP, CA2, RPAP2, MAP3K20, CHD2, KIF24, RRP15, CRYGB, HINT1, LINC00474, SRSF5, ERGIC3, CNR1, KLHDC8A,
BMP5, USP2, METTL25B, RTRAF, MYO3A, ZNF391, CCKAR, NRBP1, TACO1, MTHFSD, ACSM5, HS3ST1, RPS4X, EPHB1, DIO3, HYOU1, BSN, EPHA7, CROCCP2, ZNF835, INSL5, TNMD, RGS7, PTHLH, B3GALT5,
ULK4, RPL11, ZNF711, SNAP91, PRY, DIS3, SEC61A2, ACTR8, RPL12, ZNF84, RREB1, ZNF180, LRP2, IL4, ADAMTS20, ZNF264, OR7E24, FOXJ2, NUP210, ADRA2A, KLF2, TBCE, ZNF222, KLHL18, SLC2A1,
MLXIPL, ABHD14A, GNRHR, TBX4, ARPC3, VPS35, GRWD1, ITM2A, RPS27A, MCL1, HSPA12A, EPN2, SYCE1L, MYO7B, ADCY10, SEMA6D, CYP11B2, TRIM48, CELF3, TFE3, OGDH, PAX6, ZNF154, UNC50, RETN,
ZKSCAN4, REN, TPH1, CYP4A11, ZNF665, ADGRA3, PRDM4, RALYL, IL9, TAC1, NDUFB4, GID4, INTS9, HEY1, SNHG20, POLR1HASP, CA4, GABRA6, SIX6, PPP1R14D, OR11A1, ZNF223, SHB, DEPDC5, MAGEB3,
KNOP1, EXOC2, TIAM2, SCN1A, PRG2, POPDC2, ATP1A2, FTCD, FAM204A, GS1-600G8.3, LEP, ZNF484, NPIPB3, CDYL, ZNF529, PLEK2, MAP3K5, MYO16, CCDC177, CXCR4, ERP44, FKBP2, BPESC1, CDCP1, MC5R,
EIF3D, TFF1, UBE2D4, U2AF2, RPS25, EN2, ST3GAL4, TAF13, CNNM4, NOX3, NEURL1, COL4A4, ZNF493, YWHAZ, OSGIN1, SLCO2A1, HLA-DRB1, IARS1, LCOR, AQP1, IFNA5, EPPIN, PHF8, COX7C, ZNF702P,
CEBPA, VAV3, MORC1, ZNF468, IFNW1, BRS3, HINFP, CDA, BCAN, GYPE, DBF4B, CD177, ARHGEF18, TRPM3, CSRNP3, GABPB1, RBM41, VLDLR, DHX30, RPL27A, PLTP, ZEB2, PDE1B, CADM3-AS1, CHRDL1,
SEC61G, NOL11, MPPED2, ANGPTL4, SEZ6L, TBCA, OR2W1, HOXD13, AGTR2, RPL13, IL2, NRIP3, FERRY3, ANGEL1, ZNF770, TFF3, MARK3, NHLH2, IL33, ETV3, RNPS1, WFDC1, TAF1, PNMA1, NYX,
RPS27, CHRM2, PLA2R1

Decreased expression (277):
PDHX DDIT3 TMEM131L PECR BECN1 TBC1D8 CYB561 MTUS1 CSNK1A1 PGRMC1 PRSS12 MPHOSPH10 AGFG1 FIBP HPS5 PEX13 SLC5A5 NOAZFP DDX50 BMPR2 GADD45B USP39 FAM174B WDTC1 DEPP1
APIP CRLF2 PAN2 EML4 SREBF1 CD151 LIMK2 DUSP22 BCKDHB VPS54 APH1B COMMD9 CBR4 PLA2G6 KRR1 DUSP14 IDE SIGIRR LRPPRC MXD3 MTIF2 NBR1 CCDC6 USP16 GADD45G
DBT SMCO4 QSER1 COPS7B SAP30 ZC3H7A SMARCA5 ANKZF1 SMAD3 CLPB TMEM132A SH3TC1 ZNRD2 ANXA4 EFNA5 EHF PTTG1IP ABCA3 SIPA1 INTS1 RARRES1 CDK2AP1 SPAG7 EBI3 SRD5A1
UBL3 RIMBP2 NEIL1 PRKCI SSH3 DNAL4 FXYD3 FKBP10 ADGRL1 ZNF451 PEPD ALDOC F2R PRAMEF11 KCNC3 AMBRA1 RSRC1 INCENP NPY6RP CXADR GMCL1 PRRG1 GABRP RGS4 ESRRA
MICAL1 ITGB8 LSS CPNE3 HDAC5 FAM171A1 YIPF2 BCL6 U2SURP BZW2 GSTA3 ERBB3 NBL1 ZNF710 CTDSPL CD8B TIMM23 SLC12A7 SOX10 SAV1 ARFIP1 VAMP7 PLD2 TBCD TASP1
KCNQ1 SEMA3A SLC11A2 DST PPIG SCARB1 SLC35E3 PRRX2 PTPRU ARL6IP5 UBASH3A ARHGAP26 STON1 IFITM2 ARIH1 PSME4 CHCHD7 MAP3K19 KRT81 BCKDHA NNMT VPS26C GP9 PPP1CB STAT4
NAXD ALDH3B1 CPOX PSME3 P3H4 GSTA4 IFNGR2 LZTS3 PLA1A PTPRF PHF3 SLC25A16 ENO3 KIAA0040 KBTBD4 FGL1 CTAG2 UBXN4 INTS11 ZNF638 ICE2 COL11A1 ORC2 FGA LDB1
FAF1 TBC1D4 CRIM1 ACSL3 TMEM184C STXBP3 DNAJC9 AGER UTP3 LRFN4 RUNX3 ITGB2 NKX6-1 C11orf16 TUBA4B PHF21A TM4SF1 ANKHD1 BBS4 PRKD3 AP1AR MON2 PHOX2B CHD3 SOCS3
SBNO2 ENTPD6 WDR41 PCNA NINJ1 ICA1 PLAG1 TFCP2L1 SLC66A1 CLDN11 BMX TTLL3 DTNB PIDD1 ATN1 AQP5 THAP9-AS1 RWDD2B NFIX DDB2 TMOD3 ZFAND1 CBS MYOZ1 CHST1
SINHCAF PNPO TRPV4 CEP70 NGRN HSD17B12 TTLL1 TMEM45A CD9 EFHD1 TBC1D8B TMEM47 LAMP2 AFTPH HMG20A MBNL1 CSNK1G2 TTC17 CEP68 TMEM231 XAF1 DPYSL2 PARVB CTBS POLR2D
ZSWIM8 PRELID3B MTX2 ZNF580 NFE2L1 PGC SRP54 GDF5 MIS18A BIRC3 FABP6 GAL3ST4 BBS1 CPSF7 PBLD H1-4 OCA2 GOLGA2P5 IL23A H1-3 TLX1 AKAP13 EFCAB6 PA2G4 CCDC25
CD46 ZDHHC13

Set: BRD-K94751306
